Organism: Homo sapiens
Source: Harmonizome dataset Tahoe Therapeutics Tahoe 100M Perturbation Atlas
Set type: drug perturbation
Association: gene-drug perturbation associations by differential expression of gene following drug perturbation
Measurement: gene expression by RNA-seq

Increased expression (100):
AKAP12, AHNAK, IGFBP3, PLEC, BAIAP2L1, SPTBN1, HSPA5, EZR, PTMA, DSPP, RPS3, TPM3, EEF2, MYH9, EMP1, FLNB, ARL6IP1, ERO1A, LOC112694756, HNRNPU, PPP1R15A, ARRDC3, APLP2, RACK1, SRRM2,
NDRG1, HSPA8, ITGA6, EGFR, YWHAZ, ATP2B4, SLK, HSP90AB1, HSP90B1, EPCAM, PGK1, SERINC1, GARS1, ESYT2, KIF5B, EEF1A1, CDH17, LDHA, RPS12, FAM13A, SLC5A3, TNIP1, RPL4, UACA, PPARG,
RPL7, CD9, ANLN, INSIG2, ARHGAP42, SCD, MKI67, SMAD3, FAT1, HIBADH, PLAC8, RPL3, GNE, PKM, KCNK1, LPGAT1, CANX, TANC1, HNRNPA1, STK39, SLC20A1, OSBPL3, DDIT4, PJA2, VCAN,
TPI1, EIF4A2, ITGB4, PTPRF, TMEM41B, MBNL2, HNRNPH1, BHLHE40, RPL23, LYZ, KTN1, KRT18, PON2, NCKAP1, MYOF, TNFRSF10B, CYP3A5, HMGB2, MMP7, RPS27, HNRNPUL2, SLC2A1, EPHA2, MKRN1, LAPTM4A

Decreased expression (100):
SMURF1, TPT1, DHRS9, ARPC1B, RABGEF1, KLK10, ZSWIM6, CD55, F3, GAPDH, TM4SF1, SP100, ITGA2, HERC4, CALM2, RASAL2, SACK1A, RAB7A, BLZF1, FBXO11, SEC31A, RPS21, EGR1, CLMP, ABL2,
EXT1, DIAPH2, TXNIP, HDAC9, LAMB3, DOCK5, ARPC1A, MAP4K4, POTEF, AK1, ARPC2, RPL35A, PDLIM5, ATP2B1, PDXDC1, RPS24, PMM2, GREB1L, DDX60L, GBE1, THSD4, GULP1, GNB1, MXD1, TXNRD1,
INTS6, FTH1, PARD3, TMEM263, CDK13, RPLP2, SEPTIN10, DENND2C, HMGA1, USP34, NUP98, ABTB2, UBE2H, RAB2A, HMGA2, RAB1A, IMMP2L, FUS, CEACAM6, MCL1, IFI16, RPL34, SLC38A2, RALY, S100A10,
PABPC1, GLS2, USP53, LY6E, ZFAND3, ABTB3, AKAP13, USP15, OGDH, HIVEP2, FUT8, PPARD, MAPK8, MIDN, ARIH1, SIPA1L1, CNOT2, TJP1, PIP4K2A, COG5, ZCCHC7, EIF2AK2, LRRFIP1, TMBIM1, CHCHD2

Gene list: Diammonium Glycyrrhizinate_AsPC-1
Diammonium Glycyrrhizinate perturbation in AsPC-1 cell line (Tahoe Therapeutics)
